Gene set: Ezatiostat
Species: Homo sapiens
Database: Enrichr library Proteomics Drug Atlas 2023
Set type: proteins whose abundance changes after treatment with a compound
Resource: https://www.nature.com/articles/s41587-022-01539-0

Up-regulated or higher (145):
- ABHD13 (abhydrolase domain containing 13)
- ADAT2 (adenosine deaminase tRNA specific 2)
- AKAP6 (A-kinase anchoring protein 6)
- ARHGAP23 (Rho GTPase activating protein 23)
- ARHGEF40 (Rho guanine nucleotide exchange factor 40)
- B2M (beta-2-microglobulin)
- BACH2 (BACH transcriptional regulator 2)
- BBS1 (Bardet-Biedl syndrome 1)
- BBS7 (Bardet-Biedl syndrome 7)
- BRWD1 (bromodomain and WD repeat domain containing 1)
- BRWD3 (bromodomain and WD repeat domain containing 3)
- BTBD9 (BTB domain containing 9)
- C4BPA (complement component 4 binding protein alpha)
- CCDC28A (coiled-coil domain containing 28A)
- CCDC57 (coiled-coil domain containing 57)
- CENPN (centromere protein N)
- CEP128 (centrosomal protein 128)
- CIAO3 (cytosolic iron-sulfur assembly component 3)
- CIC (capicua transcriptional repressor)
- CLN3 (CLN3 lysosomal/endosomal transmembrane protein, battenin)
- COL6A2 (collagen type VI alpha 2 chain)
- CPA4 (carboxypeptidase A4)
- CPEB2 (cytoplasmic polyadenylation element binding protein 2)
- CRAMP1 (cramped chromatin regulator 1)
- CYB5D2 (cytochrome b5 domain containing 2)
- CYLD (CYLD lysine 63 deubiquitinase)
- CYP24A1 (cytochrome P450 family 24 subfamily A member 1)
- DIPK1B (divergent protein kinase domain 1B)
- DMTF1 (cyclin D binding myb like transcription factor 1)
- DPP8 (dipeptidyl peptidase 8)
- FAT3 (FAT atypical cadherin 3)
- FITM2 (fat storage inducing transmembrane protein 2)
- FUBP1 (far upstream element binding protein 1)
- GALNT5 (polypeptide N-acetylgalactosaminyltransferase 5)
- GAS2L1 (growth arrest specific 2 like 1)
- GJC1 (gap junction protein gamma 1)
- GREB1 (growth regulating estrogen receptor binding 1)
- GTF2IRD1 (GTF2I repeat domain containing 1)
- HAS3 (hyaluronan synthase 3)
- HBA1 (hemoglobin subunit alpha 1)
- HBB (hemoglobin subunit beta)
- HMBOX1 (homeobox containing 1)
- HOXA10 (homeobox A10)
- HPX (hemopexin)
- HRH1 (histamine receptor H1)
- HYLS1 (HYLS1 centriolar and ciliogenesis associated)
- IER2 (immediate early response 2)
- IGF1R (insulin like growth factor 1 receptor)
- IGFBP6 (insulin like growth factor binding protein 6)
- INO80D (INO80 complex subunit D)
- KCNAB2 (potassium voltage-gated channel subfamily A regulatory beta subunit 2)
- KDM6A (lysine demethylase 6A)
- KDM8 (lysine demethylase 8 (putative))
- KHDRBS3 (KH RNA binding domain containing, signal transduction associated 3)
- KLHL42 (kelch like family member 42)
- KMT2B (lysine methyltransferase 2B)
- LAMA5 (laminin subunit alpha 5)
- LARGE2 (LARGE xylosyl- and glucuronyltransferase 2)
- LRRC7 (leucine rich repeat containing 7)
- LRRC8B (leucine rich repeat containing 8 VRAC subunit B)
- LSM11 (LSM11, U7 small nuclear RNA associated)
- LSM7 (LSM7 homolog, U6 small nuclear RNA and mRNA degradation associated)
- MAD2L1BP (MAD2L1 binding protein)
- MAFG (MAF bZIP transcription factor G)
- MAP3K1 (mitogen-activated protein kinase kinase kinase 1)
- MAST2 (microtubule associated serine/threonine kinase 2)
- MED19 (mediator complex subunit 19)
- MED30 (mediator complex subunit 30)
- MEGF8 (multiple EGF like domains 8)
- METTL26 (methyltransferase like 26)
- MLLT3 (MLLT3 super elongation complex subunit)
- MROH6 (maestro heat like repeat family member 6)
- MYH13 (myosin heavy chain 13)
- NAGPA (N-acetylglucosamine-1-phosphodiester alpha-N-acetylglucosaminidase)
- NDST1 (N-deacetylase and N-sulfotransferase 1)
- NF1 (neurofibromin 1)
- NFE2L3 (NFE2 like bZIP transcription factor 3)
- NIN (ninein)
- NPHP4 (nephrocystin 4)
- NTN1 (netrin 1)
- NUMBL (NUMB like endocytic adaptor protein)
- OPA3 (outer mitochondrial membrane lipid metabolism regulator OPA3)
- OTUD5 (OTU deubiquitinase 5)
- PCGF1 (polycomb group ring finger 1)
- PHC1 (polyhomeotic homolog 1)
- PIP (prolactin induced protein)
- PIWIL2 (piwi like RNA-mediated gene silencing 2)
- PLEC (plectin)
- PLEKHJ1 (pleckstrin homology domain containing J1)
- PMS2 (PMS1 homolog 2, mismatch repair system component)
- POLQ (DNA polymerase theta)
- PPP1R3D (protein phosphatase 1 regulatory subunit 3D)
- PRELID3B (PRELI domain containing 3B)
- PRKCH (protein kinase C eta)
- PRR3 (proline rich 3)
- PUM2 (pumilio RNA binding family member 2)
- RAP1B (RAP1B, member of RAS oncogene family)
- RASGRP2 (RAS guanyl releasing protein 2)
- RMDN2 (regulator of microtubule dynamics 2)
- RMI2 (RecQ mediated genome instability 2)
- RTL6 (retrotransposon Gag like 6)
- SDCBP (syndecan binding protein)
- SEMA3F (semaphorin 3F)
- SET (SET nuclear proto-oncogene)
- SFT2D3 (SFT2 domain containing 3)
- SGMS1 (sphingomyelin synthase 1)
- SGO1 (shugoshin 1)
- SHROOM3 (shroom family member 3)
- SINHCAF (SIN3-HDAC complex associated factor)
- SIVA1 (SIVA1 apoptosis inducing factor)
- SLC6A8 (solute carrier family 6 member 8)
- SNX21 (sorting nexin family member 21)
- SPNS1 (SPNS lysolipid transporter 1, lysophospholipid)
- SPRTN (SprT-like N-terminal domain)
- SPRYD3 (SPRY domain containing 3)
- SYN2 (synapsin II)
- TCF3 (transcription factor 3)
- TCF7L2 (transcription factor 7 like 2)
- TCHP (trichoplein keratin filament binding)
- TM7SF2 (transmembrane 7 superfamily member 2)
- TMC5 (transmembrane channel like 5)
- TMEM9 (transmembrane protein 9)
- TRIM41 (tripartite motif containing 41)
- TSC22D2 (TSC22 domain family member 2)
- TTC31 (tetratricopeptide repeat domain 31)
- TTC39A (tetratricopeptide repeat domain 39A)
- UBN1 (ubinuclein 1)
- USP12 (ubiquitin specific peptidase 12)
- VDR (vitamin D receptor)
- VIM (vimentin)
- VPS54 (VPS54 subunit of GARP complex)
- VSIR (V-set immunoregulatory receptor)
- WDR20 (WD repeat domain 20)
- WDR24 (WD repeat domain 24)
- WIPI1 (WD repeat domain, phosphoinositide interacting 1)
- ZBTB38 (zinc finger and BTB domain containing 38)
- ZFP37 (ZFP37 zinc finger protein)
- ZMAT5 (zinc finger matrin-type 5)
- ZNF175 (zinc finger protein 175)
- ZNF250 (zinc finger protein 250)
- ZNF264 (zinc finger protein 264)
- ZNF440 (zinc finger protein 440)
- ZNF724 (zinc finger protein 724)
- ZNF740 (zinc finger protein 740)
- ZRSR2 (zinc finger CCCH-type, RNA binding motif and serine/arginine rich 2)

Down-regulated or lower (146):
ABCC9, ABHD17A, ADAT1, ALG12, ALS2CL, AMACR, ANAPC11, ANGPTL4, ANKLE1, ANKRD12, B9D1, BBS9, BCLAF3, C2CD3, CALB2, CASKIN1, CBX7, CC2D2A, CCDC34, CCDC90B, CD320, CDC37, CDC42EP2, CDKN1A, CEP44,
CEP68, CLASP1, CNKSR1, COA6, COPRS, CPN1, CRLF1, DENND4B, DMAC2L, DNPEP, DOHH, DUS4L, DYNLT3, EPHA5, ERBB4, ERCC1, ERCC6L2, F13A1, FAM110C, FAM20C, FAM241B, FAM3A, FBXL16, FGFR1OP2, G2E3,
GGT7, GID8, GMCL1, GSTA1, H1-4, HAUS7, HMGN4, HSH2D, HTD2, INPP5E, ISL2, KCTD6, KDM5B, LRP1, LRP10, MAP3K11, MAP3K6, MAST4, MDP1, MINDY2, MKS1, MKX, MLF1, MXRA7, NAA80,
NAGS, NDRG2, NDUFS8, NFYB, NOTCH3, NRP1, OPHN1, OSBPL7, OSCP1, PACRGL, PAIP2, PDE9A, PEX13, PEX19, PGRMC1, PIGO, PIK3CD, PIM1, PRKCG, PRRG1, PWWP2A, PYGM, RAD51D, RARA, RASSF5,
RASSF7, RCAN1, RFNG, RPE, RPS4Y1, RTN4RL2, RWDD3, SAYSD1, SCARA3, SESN1, SF3B4, SIAH2, SLC25A46, SNAPIN, SOX12, SP2, SPIDR, SS18L1, STARD3NL, TBC1D12, TBC1D13, TBC1D14, THSD4, TIGD5, TMCO4,
TMCO6, TMEM222, TMEM41A, TMSB10, TNNC2, TOMM5, TRPM7, TTC17, TYMP, UBAP1, UBE2N, USP45, VPS37C, XRCC2, ZKSCAN2, ZNF410, ZNF428, ZNF431, ZNF444, ZNF600, ZSWIM7
